Organism: Homo sapiens
Source: CM4AI KOLF21J CRISPRi Gene Perturbation Atlas, Harmonizome

Up-regulated genes (263):
ABCG8, ABLIM3, ABTB1, ACAN, ACE2, ADA, ADAM15, ADAMTSL5, ADRA1D, ADRB1, ANGPTL3, ARHGEF10L, ARHGEF15, ARL14EPL, ARMCX5-GPRASP2, ARR3, ARSF, ASAH2, ASB5, ASNSD1, AWAT2, B3GNT3, BCL2A1, BEST3, BMP8A,
BTNL8, C11orf52, C21orf91, C2orf15, CA8, CACNA1S, CAD, CBFA2T2, CCNA1, CD19, CD69, CD84, CDK3, CES1, CFAP61, CFAP65, CFHR4, CITED1, CLEC4C, CLEC9A, CMTM4, COLEC10, CPA1, CPB2, CPNE1,
CRYGA, CSF1, CSMD3, CTSF, CXCL3, CYP2C19, CYP4F3, CYYR1, DCAF4L1, DCT, DDC, DHRS9, DIO3, DNAH2, DNASE1L2, DSC1, DVL1, EDEM2, EMP1, ENDOV, EPHB2, EPPIN, ERVV-1, ETNPPL, EXOC3L2,
F10, F2, FAM167A, FAT4, FBXO39, FGF7, FKBP14, FMO2, FOXC1, FOXP3, FRMPD2, GADL1, GBX2, GCSAML, GH2, GHDC, GJC2, GMCL2, GNB1L, GNG8, GOLGA3, GRAPL, GRHL3, GRM6, GSG1,
GUCY2D, GUCY2F, H2AX, HBA1, HES2, HES3, HJV, HTR6, ID4, IL1R1, IL23R, IP6K3, KCNJ4, KCNK3, KCNU1, KDM5C, KLHL6, LAIR2, LCP1, LGALS12, LONP2, LRRC46, LTB4R2, LY6S, MAGEA4,
MAMLD1, MEIS2, METTL21C, MLC1, MOCOS, MPIG6B, MRPL43, MS4A1, MUC13, MUC3A, MUC5B, MYH13, MZF1, NAPSA, NASP, NCF1, NCR1, NEURL2, NFIX, NKX6-2, NLRC3, NLRP10, NLRP14, NLRP3, NLRP5,
NOMO3, NPAP1, NQO2, NTRK3, OAS1, ODAPH, OR10AG1, OR2A5, OR4D1, OR52H1, OR5H6, OSGIN1, P2RX6, PAX7, PBX3, PCDH19, PCDHA8, PCDHGA1, PCDHGB5, PDCD1, PDE6A, PGR, PHOX2A, PIGA, PIWIL3,
PLA2G4D, PLA2G5, PLEKHM1, PNLIPRP3, POU3F2, PPA1, PPP2R2B, PRKAR1B, PRR23A, PRRT1B, PSMC4, PTRH1, RASL10B, RBM17, RBPJL, ROM1, ROPN1B, RPL3L, S100G, SCG2, SCGB3A1, SERINC4, SERPINA10, SERPINB7, SFMBT1,
SHE, SLC1A7, SLC22A7, SLC30A10, SLC41A2, SLC46A2, SLC7A3, SMARCD1, SMYD5, SNTN, SPDYE3, SPDYE6, SPMIP2, SQSTM1, ST8SIA4, ST8SIA5, STING1, SUPT4H1, SUPT5H, SYT5, TAB2, TAF5, TBC1D3B, TBX22, TBX3,
TBX6, TCEANC, THUMPD3, TKTL1, TLDC2, TLE7, TMEM179, TMEM82, TMEM86B, TMPRSS5, TNFRSF14, TNFRSF21, TNFRSF9, TNIP3, TRAF3IP3, TRDMT1, TREH, TRIM15, TRIM7, TRPV6, TRUB2, TSSK4, TUBB, TULP2, UCP1,
VAPB, VPS4B, VWC2L, WDR64, WNT9B, WWP2, XRCC5, ZAR1, ZFP57, ZMYND15, ZNF132, ZNF395, ZNF843

Silenced gene: COQ8B
